nomifensine
Homo sapiens, DSigDB

Evidence: expression signature from Connectivity Map microarrays

Down in HL60 cells (1):
GINS4

Up in HL60 cells (4):
CCL3 ANP32A CCL3L3 CCL3L1
